Sanguinarium-Chloride
Homo sapiens, Enrichr library LINCS L1000 Chem Pert Consensus Sigs

Set type: genes differentially expressed after treatment with a drug or compound
Resource: https://maayanlab.cloud/sigcom-lincs/#/Download

Up-regulated or higher (246):
FOLR1, CYB5R2, CHI3L2, RGS1, RNASE6, MTUS1, FABP7, SLC39A8, LGALS2, PLPP2, C4BPA, ACTA1, TRIP6, IFI27, TP53, ERAP1, TAF10, CXCL14, APOLD1, SMPX, IGFBP3, CDH2, FABP5, SLC5A6, HERPUD1,
POSTN, CA2, ZDHHC6, PRKCQ, EIF1AY, GPR37, FOS, NES, BEX3, HPGD, HMGA2, ARHGAP26, TCN1, PTX3, ZNF91, SLC47A1, CA12, BTG2, SERPINA1, CCL19, SGK1, CD69, AZGP1, PODXL, ABLIM1,
SCD5, HEY1, PGGHG, FRY, GALNT6, TRIB3, FMO5, RBMS1, AKAP12, MMP1, IER2, SERPINA3, RAB32, SMAGP, SPRY1, CTSH, S100A12, ACTG2, GATM, MRPS30, CLPP, ITPKB, ALOX5AP, TERT, TCIM,
ALDH1A2, PYCR1, KDM3A, MMP9, SELL, ARHGAP32, RAB38, IGFBP6, RGS10, KDM5D, RPS4Y1, LTBP1, PDGFA, CDC42EP3, ACSL5, SLN, LGR5, IFI6, RHOB, TMEM45A, ANXA5, BAD, CX3CR1, IFRD2, RUBCNL,
PROM1, SAMSN1, LTF, SERPINA5, HOMER2, RGS16, JMJD6, ARHGDIB, RASSF2, SERPINB8, TPBG, CRABP1, MAP2K6, TMEM176B, MYDGF, TFPI, DUSP1, IER3, ISG20, PLAUR, BCL2, MTMR11, SLC2A10, MMP7, ARG1,
RNH1, SLC4A4, PFKFB3, FCGBP, G0S2, CCDC91, CTSE, SCG5, S100P, SDC1, ASNS, TPM4, WFDC2, MGP, LPXN, MRPL23, RAB15, DPH5, CCDC86, FCN1, MYL2, IRF7, TAGLN2, LST1, AMIGO2,
GNA14, DNAJA3, MAOB, MFAP2, EDN3, MB, CAPN6, CHAC1, BIK, EGR2, KRT23, CXCR4, TTN, MAFF, FBN2, MOXD1, F3, BCL2A1, MYBPC1, ARAP3, SLC67A1, LYZ, CXCL12, SPINK1, CHRNA1,
MAN2A1, SPRY4, TNNC1, HSPA2, CH25H, CST3, PLAC8, ZNF586, DOK5, CST1, SPRY2, PLXNA2, CDH3, TNFSF4, EGR3, PLEKHJ1, SRPX2, CCR7, SLPI, PCK2, GLRX, C3, TCF7, ITGA6, PTPRE,
NDRG2, RNF24, ATF3, PPFIBP2, RBP1, MYOZ2, JAM3, RHOH, EGR1, GADD45B, TGFB1I1, DCHS1, FLOT1, TNC, FXYD5, STK10, USP14, PHLDA2, BIN1, ADORA2B, SH3BGR, PLBD1, ETS1, SNX7, PROCR,
TACSTD2, CAPG, ICAM2, KRT8, UGT2B28, CHP1, FLNC, TYMP, MVP, GAL, RFTN1, RUNX1, SYK, SLC2A3, CXCL8, MYL6B, TFF3, FHL2, HAS2, PNMA2, TOX

Down-regulated or lower (241):
ABHD4, ACBD3, ACTR2, ADARB1, AFF1, AKAP9, AKR7A2, ALDH18A1, ALDH5A1, ALOX15B, ANKRD49, AP2M1, ARG2, ARHGAP29, ARL6IP1, ARL8B, ATAD2, ATP1B3, ATP5IF1, ATP6AP2, BRD8, BRINP3, BTN3A3, CASP2, CAV2,
CCL8, CCN5, CCNF, CD38, CD40, CD74, CDC25B, CDK13, CENPF, CERK, CFD, CITED2, CLCA2, CLCA4, CLDN1, CLGN, CLIC3, COL11A1, COL2A1, COL5A2, CPE, CPSF1, CPT1A, CREB3L2, CREG1,
CRIM1, CSGALNACT1, CTSK, CUL4B, CXCL11, CYB5R3, CYP1B1, DDHD2, DDX3X, DEGS1, DEK, DIP2C, DNAJC6, DSP, E2F2, EIF1B, EIF2AK1, EIF4A2, EPB41L2, EZH1, FAM117A, FAM3C, FAM8A1, FGFR3, G3BP1,
GAS1, GBP2, GLO1, GNAS, GNPTAB, GOLGA7, GPNMB, GPRC5B, GPX3, GRB7, GREM1, GSTM3, HACD2, HIC2, HLA-DQA1, HLTF, HMGB1, HSD17B11, HSD17B12, IARS2, IDI1, IFT25, IGFBP5, IGLL1, IKZF1,
INTS8, IQCE, ITGAV, JAG1, JAK1, JUP, KAT2B, KCND2, KCNJ16, KDM6A, KIF2C, KIF5B, KLHDC10, KPNA2, KRT13, LAMB1, LAMP1, LEPR, LGR4, LUC7L3, MAF, MAGED1, MAMLD1, MAOA, MBNL1,
MCOLN1, MDH2, MICB, MORF4L1, MPP1, MYCBP2, MYH10, NBL1, NBPF10, NCAM1, NFATC3, NFIB, NID2, NMNAT2, NMU, NOTCH2, NPTXR, NR3C1, OPN3, PAPSS1, PCDH9, PCK1, PDCD4, PDHX, PERP,
PEX11A, PGD, PIEZO1, PKP4, PLPPR1, PLXNB2, PNMA1, PNMA8A, PPP2R5E, PPP3CA, PPP3CB, PRAME, PRDX1, PRKCI, PRP4K, PTGIS, RAB13, RAB2A, RACGAP1, RAI2, RAP2A, RBL2, RBM15, RDH11, RFC5,
RNF144A, RNF6, RNPEP, RPA1, RTN3, S100A4, S100A7, S100A8, SARAF, SC5D, SCP2, SEC31A, SECISBP2L, SELENOP, SFN, SGMS1, SHLD2, SIDT2, SLC26A2, SLC2A5, SLC37A4, SMAD3, SMARCA2, SMC1A, SNAP25,
SNRNP200, SNX1, SNX10, SPRR1B, SRSF11, STK38, STMN2, SUN1, SUZ12, SYT1, TAPBP, TARP, TATDN2, TBK1, TCAF1, TECR, TESK1, TMX4, TOB1, TOP2B, TUG1, TUT4, TWF1, TXNIP, UBE2E1,
UNC119B, UPF3A, UQCRB, USP1, USP33, USP7, VEZF1, VSNL1, WASF1, WDR26, XPO1, XYLT1, YME1L1, ZCCHC14, ZFP36L2, ZFPM2
